Set: Genes Up-Regulated In Neuro2a Htt72Q-i Vs Htt25Q-ni PMID28743452
Species: Homo sapiens
Database: Enrichr library HDSigDB Human 2021
Study: PMID:28743452
Set type: gene signatures collected for Huntington's disease research
Resource: https://www.hdinhd.org/

Genes (1347):
PGAM4, SMIM14, KLF5, AFG2B, VASP, MRPS14, RNF126, RSAD2, NAA80, CHAC1, MAP4, PLBD2, FARS2, BDKRB2, TTYH2, JPH3, LAMP1, PRMT2, GTPBP2, ODR4, PAFAH1B3, NUB1, KLF6, LRP10, MPP2,
FBXW9, TPI1, RPS7, PPFIA3, MYL12B, CXCL1, PRELID2, WBP2, AKR1B10, AGO4, CCDC184, RHBDF2, SPNS1, TMEM161A, FAM171B, SCNM1, PBLD, HEXB, SPRYD3, PLEKHM2, SNCB, SLC35F3, LPIN2, PPP1R3C, HSPA8,
AMZ2, TALDO1, MRPL38, STARD3NL, FTH1, DDIT3, DGAT2, DUSP8, DDIT4, RPLP1, RAB39B, HMGCL, GPR19, DBN1, TBX1, ECI2, METTL15, WWOX, INSIG2, PMM1, LYRM1, GADD45A, TRAPPC6A, ZFP36L2, ORMDL3,
RHBDD1, EIF3C, SCT, MRI1, MIF, OTOG, ZNHIT2, NARS1, IFT172, GABARAPL3, DUSP10, PAM, ERF, PCGF5, EIPR1, TSPYL1, ATG9A, RND1, LMBRD1, NARF, MAP6D1, MAP2K1, ACTG1, ASNS, UBAP1,
AMPD3, PPP1R3F, BEX2, TXNRD1, NFKBIA, MAP1LC3B, CEP170B, TRAF3IP3, KDM2A, LHFPL2, RPL11, NES, RPSA2, FBXO42, USF1, AFF1, STX18, ANXA7, SLAMF9, USP30, SPIDR, STAT6, KDM6B, ACOT2, RAP1BL,
PDLIM7, ADGRA2, ARHGEF2, PLEKHO1, RORC, SCG2, COMMD7, IMMP2L, PTGR1, BCAR1, SYT4, FAM219A, LRRC8A, LMNA, SAMD4A, TP53INP1, ENO1, SLC7A3, UBALD2, COX8A, NOAZFP, KIF3A, TP53, OIT3, ACADVL,
SPATA2, UPP1, RIPOR1, ERCC1, ILK, USE1, CD151, TUSC3, RPS9, TSPAN15, PIK3CB, EXOC3L2, RPS21, EPHX1, CYFIP2, SIL1, ISLR, TSKU, IGFBP2, COX7A2L, NFKBIB, NECTIN2, CACNG3, MRGPRF, SUPT4H1,
SLC12A4, SIN3B, RNF14, GPAT3, OTUD3, BAHD1, RPS16, CA12, AMDHD2, CARHSP1, CXCL3, RFTN1, COX7A1, EIF3H, PVR, AARS1, BRD4, UAP1L1, CLU, MYH7B, BLVRB, ID1, ALDH18A1, TPD52, SLC41A2,
MARCHF9, HGSNAT, HS1BP3, WWTR1, WSB2, HSP90AB3P, KSR1, APBB3, FMC1, RCAN1, ACBD6, FEZ2, STX11, MAPRE3, ZFYVE26, RPP38, TIMP3, MST1R, MEA1, PRDM10, ATP2B4, ZNF513, UBA52, EGLN3, GYS1,
STK38L, SELENOW, GNS, PI4K2A, NAT9, SNCG, NMT1, CLDN23, HPSE, IL34, RPL6, LDHA, DNAJC5, TUBB2A, DCTN2, CAPN10, SLC4A11, GUCA1ANB-GUCA1A, MORN4, EML2, DNAJB1, CERCAM, PPM1A, CD63, UFSP2,
MXD4, ATG101, PRELID1, CDKN1A, TMSB10, SSPOP, NCBP2AS2, NAMPT, RABGAP1L, ACHE, MAPK8IP3, RPL23, WWP2, PANX1, TRPV2, L1CAM, SGPL1, YWHAG, TRIOBP, RNF217, RPL38, MYL12A, GALK1, ADAT2, AKR1A1,
CDR2L, PYGL, RPS6KA3, RPS6KL1, NSA2, UBB, P4HA1, H2AC18, ADORA2A, FNTB, MADD, BNIP3L, NKAIN1, TPPP3, GNPNAT1, PSEN1, YPEL2, MED15, FAM114A2, CDS2, AQP3, RPL12, RPL36, HAX1, EEF2K,
AIG1, SYS1, NAGLU, ATG14, AVPI1, SYNGR3, HDDC2, MTLN, PLEKHB2, RPL37AP8, ARHGDIB, BOLA2, BCO1, VPS37B, SLC27A1, NMRK1, BBS7, PRKG2, RSPH1, CSRP1, AGAP1, TMEM192, SSH1, CSTB, CYTH1,
KMT2E, PRKD2, LAMC2, KLHL24, PGK1, CD274, FXYD6P3, USP22, NPC2, TRIB3, VASH1, FAM149A, MMP9, DNM2, GHITM, ZSWIM4, PRPH, RELA, ATP6V1H, SLC6A9, COQ8B, RPL15, TICAM1, RPL13A, DENND5A,
MRRF, TNFAIP2, SMIM3, ATP6V0C, NACAD, HPRT1, EHD1, GPR137B, CLK3, GPR85, CIMAP2, KDM4A, CIART, TACC2, BNIP3, HMOX1, RABGGTA, SRA1, HSPB8, PLIN3, CCRL2, DCUN1D3, GSTM2, HSPA2, SEMA6A,
GNG4, RNF208, ZFP36, ANGPTL6, CLCN3, EAF1, RPL7A, RPS4X, PIK3R4, FYN, AK4P3, CA6, RPL37A, NDRG4, RPS5, YPEL3, KDM7A, PRNP, CREBRF, OSTF1, AK4, RPL8, SUPT5H, HELZ2, CFAP36,
ATG2B, HIGD2A, RPL18A, MRPL23, RHOV, DNAJB12, A4GALT, RBPMS, RUNX2, PGM1, RING1, RHOU, RPS24, BCKDHA, ZSCAN2, DLG4, RHOBTB1, PRR13, RPL13, BBOF1, KDELR3, RPS15A, TPM1, YARS1, LITAF,
ARL13B, ANKRD13D, DUSP5, OTOP1, SHMT2, RNF19A, FDX2, WARS2, FMO1, PTGES, SELENBP1, EXTL1, KIAA0930, GABARAP, TNFAIP3, MFGE8, EFCC1, GSTM1, PTPRF, ANXA5, HSPA9, H2BC5, JUN, CIAO2B, MAPK4,
MIB2, TTC39C, AKR1B15, RCN3, S100A11, ASCC3, RPS29, GDF15, NXF2, ATXN2L, FLNC, TNIP1, FETUB, ACE, TSPAN31, CYSTM1, TRIM16L, CHURC1-FNTB, PROM1, TRIM47, MSN, MICU2, CAPN2, RRAD, SYNJ2,
SERINC2, LIX1L, RPL22L1, CYP4B1, CEBPD, PLK3, DNAL4, ATF4, CIAPIN1, CMIP, MXRA8, FSTL3, IRAK2, KDM3A, SAMD11, CD82, PNRC1, NAPB, NIBAN1, VMP1, NAXD, ITGB2, RRAGA, CLCN5, JADE3,
GRHL2, FADS3, DIPK2A, TGIF1, FOXO3, ATG13, SLC41A3, EEF2, NDUFA1, CLIC1, GRHPR, UBE2H, ETNK2, KLF9, RRAS, MSMO1, PFKP, MROH1, H2AC19, BNIP1, RBPJ, ZC3H10, DAAM1, P2RX4, PPME1,
RPL18, FLOT1, NSFL1C, NDUFAF7, RPH3AL, PPP2R5B, MRPL35, CARS1, EEF1A1, FAM171A2, ARHGAP12, NEU1, GRINA, REEP2, ATP5F1D, CNPPD1, WHAMM, PTGIR, KANSL3, ALKBH5, HK1, NFYB, RPS14, RPL17, NUMBL,
RAP1B, PSEN2, PDCL3, PDCD6, EPM2A, SLC2A14, PRND, PPP2R1A, BRSK2, RIMS3, ATP6V1G1, OSGIN1, PLD3, ENDOG, RPL28, TOX4, CTSZ, PHC1, CWC27, PPP2R5A, DMTN, ZFAND5, SNHG16, BCL2L1, SOAT1,
RMC1, TUBB6, LEPROTL1, TTC5, ZYG11B, ZNF395, PAPSS1, SGCB, PPP1R13B, BHLHE41, RBP4, ASCC2, HPS3, ACOT9, HSD3B7, PLEKHG1, CNNM4, SERF2, PLA2G12A, BSG, SPTBN4, TFE3, PEX14, HEY2, RPS23,
EMP3, LGALS1, MMP11, SBF1, FA2H, ELOB, MEAK7, UFL1, PRKCZ, SLC2A3, LIPA, THRA, DHCR7, COXFA4L2, DIRAS1, ATP6V1F, BCAS3, IER3, SRXN1, VTI1B, CD40, UBE2E2, GNG5, SNHG8, ERICH1,
CPE, NXF2B, NENF, PPARD, BOLA2B, BTG1, PHF10, SEPTIN5, TRIAP1, SNAPC2, SARAF, GUCA1A, GLIPR2, ABCC6, STX4, THEM4, MRPL24, RPS28, TMEM53, ARMH4, LCK, TMC7, RPS3, BAX, STC2,
PTPN23, MYO7A, GALNT15, BMP2K, RIT1, PLAUR, GNPTG, ZBTB21, DRAP1, FAM107B, PRR9, APRT, SDC3, USP11, CHCHD10, PDK1, RASA4, SMIM29, PPM1H, ISG15, PLEKHA2, DYRK1B, ABLIM2, ATF6, IFT122,
FAM50A, HAGH, SHISA5, ATP6V1D, MT1X, PSMD8, RBMS2, COQ9, RPL3, ZFAND2A, ALDH1L2, SLC25A39, ANKZF1, KHNYN, CITED2, FAM171A1, ULK1, BTF3, TSPYL6, KLC3, ENSA, HYOU1, ARHGEF18, GPATCH2L, APBA3,
DUSP3, GLRX, CISH, DEDD2, ATP6V1B2, EPHA1, STMP1, MCUB, WIPI2, NRIP2, MIEN1, SELENOK, MT2A, IER5L, PPP1R3B, PLIN2, PLCL1, MGARP, RPLP2, NPC1, CARD19, RIN1, RPS11, CRELD1, MKRN1,
SYT5, MTHFD1L, GET3, MXI1, CAPNS2, USP39, ARK2C, VPS37C, IFT52, CHADL, TIMP2, BEND6, FFAR4, PARD6A, IFRD1, STMN2, SPRED3, MED17, POR, RAB7A, YPEL5, ANXA2, RELB, SH2D6, TTC12,
RPS27, RAB2B, PLA2G2E, PLCD3, TUBB2B, BSCL2, TNFRSF9, NFE2L1, NDUFB8, PCSK1N, PIK3IP1, UCKL1, MAPK8IP1, ARMCX1, ST3GAL1, LCOR, PTPN21, LRP5, ING2, WDR1, CCN1, ALDOA, TMEM151A, IGFBP6, DHX38,
GSTP1, TPM4, TRMT1, CNDP2, ECM1, PKM, VCL, ERBB3, CRY2, HID1, EPRS1, SULT4A1, MAP1LC3B2, VEGFA, OSER1, FAM53C, RUVBL2, GPI, GARS1, GPX4, RASL11A, ENTPD5, DUSP14, CHMP2A, TOM1,
ABRAXAS2, NUDT18, MNT, EPB41L3, PDXP, CASP6, OASL, TRIO, LIF, NMT2, EAPP, RTF2, RPSA, PRKAR1A, TPT1, RNF11, DUSP1, HIGD2B, PHLDA1, THYN1, PLPPR4, P4HA2, SYNGR1, ZYX, ARHGAP33,
RHBDL3, NYAP1, MMP19, ERGIC3, XPNPEP1, PTPRN, EEF1B2, TMEM43, MVP, PKP2, PRKCI, WDFY1, COX4I2, PPM1J, FOS, PRKCSH, POLD4, KDM4B, SREBF2, RPL32, ARID5A, CLN8, RPL22, CLSTN3, CLBA1,
ESD, OXA1L, PLOD2, RPS26, KBTBD11, ZBTB7B, MAFK, RPS15, TCF25, WASHC4, SEL1L, PINK1, VMA22, PPARG, PGM2, DUSP16, SIRT2, BSDC1, HERPUD1, JUNB, RHOC, CD74, GTF2E2, DERL1, ANKRD37,
CELA1, VCPKMT, TCP11L2, NRDE2, RPS19, GDAP1L1, TANC1, SGMS2, SS18L2, CTTN, METTL15P1, DUSP4, FDFT1, FRMD6, SLC3A2, CRIM1, CYB5R3, CRABP1, STK40, RRP7BP, RPL10A, KDM5B, ARHGEF10L, VPS18, TMEM71,
TENM4, PSMB6, CACNB1, ATP8B2, AP2A2, TMEM63C, CFL1, RPL37, RNF146, NSG2, COX6A2, CAPNS1, SLIT1, FAM162A, SMYD3, DYNC1LI2, AMHR2, ITGB5, SEMA4G, SCYL2, UBC, INTS12, CCL5, UBXN1, SEC61A2,
ABCC1, IQCB1, ECEL1, RPL19, TH, GRN, RHOQ, CCNI, RGS7, SH3BP2, ABHD4, EEF1A1P5, SERTAD1, JAK2, EIF3D, RPS6, RPL26, GOT1, MAP3K14, CRMP1, RIOK3, RPS18, MR1, TNFRSF12A, EEF1A2,
BRSK1, ANXA2P2, LONRF3, PEX11G, NAIP, DYSF, KLC4, PGAM1, NDEL1, CD81, GAB4, IRGQ, SLC16A3, MAMDC2, CSRNP1, HK2, TBC1D25, NIPAL3, MYL6, METTL27, SLC38A7, NOP14, EEF1G, RPS10, CDC42EP1,
NOP53, VWA1, RENBP, PDCD2L, HCFC1R1, TGFB1I1, PDZK1IP1, SMARCA2, PTTG1IP, ADM, PLP2, NFE2L2, SRP72, FOSL2, BBC3, YIF1B, UQCRQ, CTSA, NFIL3, IGSF23, CORO2A, LRRFIP2, EIF4EBP1, PTPRN2, ENO2,
ADGRG1, RIC8A, ARHGDIG, SLC37A4, BEX3, S100A10, GADD45G, CCNG2, CXCL2, FAU, NID1, ATG12, NUPR1, RPS27A, PNPLA8, SOD1, AVIL, ATP5F1EP2, SLC25A1, TM9SF4, FMC1-LUC7L2, KCTD13, PAQR3, NDRG2, ITPK1,
APLP1, PSPH, PADI3, MAP2K7, ABCC5, CDKN2A, DGKH, UBE2O, MYADM, RP9, MCRIP1, SLC1A7, SCG5, RPS20, TNNC1, GEM, ITGA2, TMEM219, SAP30, MASP1, ALDOC, KIF21B, MAN2B2, ABHD18, SCPEP1,
CDC40, TBC1D20, NDUFV3, UNC5B, THSD7A, POU6F2, CHCHD6, MDM2, HIGD1A, NDRG1, PLOD3, RNH1, WSB1, PYROXD1, WNT11, NDUFV1, MPHOSPH6, NOL3, CDH24, CNN2, CFL2, RACK1, STX3, MICU1, GNG5B,
TMEM198, RNF157, SYN1, DHPS, ASTN2, WFS1, PFKL, NEDD8, MAML2, ACSS2, HBP1, GNG3, ATP5F1E, PDCD4, SQSTM1, ATF3, SYF2, PYCR1, PEF1, SAMTOR, ABLIM3, HSPA5, LPIN1, BCAT1, MCAM,
RPLP0P6, EVI5L, NAXE, C3, STARD5, MAP1LC3A, CHKA, CYB5R2, SLC25A33, SERPINF1, CAT, HCN1, RPL21, ETS2, GABARAPL1, SERPINE1, VAT1, PER1, NOTCH3, COPE, DHRS7, ATP2A3, GZF1, PPP1R13L, WDR54,
EGLN1, SERINC3, PLAT, TRIM46, PDPR, CDSN, POLR1C, KIF3C, CTSD, ACSL1, MIDEAS, DNAJC16, IGF2BP2, CRYZ, NRIP1, LINS1, IL6ST, TEX264, TESC, HSBP1, HDAC5, CXCL10, PTPRD, FLNB, JOSD2,
RPLP0, ZNF394, CYB5R1, AGL, TMEM150A, MANBAL, MTMR7, SLC7A5, GRAMD1B, GAP43, MKRN4P, LGALS8, RPS12, TPT1P8, STOM, ZWINT, RASA4B, MICAL2, GSTM5, ACSBG1, RASSF1, PIP4P1, AKAP3, KCTD6, BAHCC1,
SAT1, CRHBP, ARFGAP3, HSP90AB1, PORCN, JMJD6, SARS1, LEMD2, TRIM66, NFU1, RPS26P11, TAX1BP1, RPL9, WDSUB1, ATP6V0D1, KAT5, RPL31, LSP1, LGI1, STMN4, BRI3, RPL26L1, TAGLN2, GREB1, MIMS2,
SEMA6B, CEBPB, STX6, ZFAS1, GAA, COX6A1, SNHG7, PLPP5, PLEK2, HIKESHI, BASP1, AKAP8L, VGF, WARS1, BTG2, RABAC1, SNHG6, RPL24, RPL7, CDHR1, CD24, RPL36AL, JUND, SEL1L3, MAFF,
SYT11, HSD17B10, DACH2, CLK1, AGPAT4, SDF4, BHLHE40, NECTIN4, COX4I1, PARD3, TCEA1, GGA2, B4GALNT1, BEX1, TOLLIP, AKAP6, MIX23, ANXA4, RAB27A, ACOT1, RNMT, UBE2G2, MYH9, STBD1, FBXO25,
SH3BGRL3, RPS13, TMBIM1, ZCCHC9, TRIM16, RAB11FIP5, FCF1, P4HB, PSAP, NFKB2, ADM2, FTL, TMOD1, CTSB, ZNF706, PHGDH, IFNAR2, GAPDH, MN1, LAMA4, TPP1, SPIRE1, CALCOCO1, LONP1, TAF8,
TOP1MT, BTG3, TBL2, SLC7A11, SH2D3C, SYBU, HILPDA, SSTR2, UBTD1, SPTY2D1, RPL36A, EIF3CL, LIPH, PRUNE2, NIF3L1, SLC15A4, DBNDD1, OSBPL2, SPG21, UBALD1, PTPRT, ABTB1, GAK, RPS2, NEURL1,
ERO1A, FXYD6, IRF5, LSM10, NAGA, REM2, PSMB5, STAM, GAB2, RPL4, VPS11, COX5B, RLF, RRP7A, CRLF2, DNAJB2, MED31, LGALS3, SNX9, AMOTL2, ACBD4, RNF185, SIDT2, PSMA6, TRIT1,
SCN1B, TMUB1, DDAH2, ENTPD3, PTPRS, CALD1, NIN, TOMM6, PGP, ISG20, NCOA3, LSS, RPL34, STAC2, RPL5, MOCS2, ARL2, CSRP2, PPP1R15A, ACTB, SPRED2, SLC2A1
